Organism: Homo sapiens
Source: Harmonizome dataset CMAP Signatures of Differentially Expressed Genes for Small Molecules
Set type: small molecule perturbation
Association: gene-small molecule associations by differential expression of gene following small molecule perturbation
Measurement: gene expression by microarray

Increased expression (100):
MAG, RAB3A, RAP1GAP, CYP26A1, DHRS3, TRIM2, SLC35C1, ARHGDIB, EMID1, PPIL2, HOXC13, ITPR1, AJAP1, TNK1, TSC22D3, ATN1, SLC22A5, SLC4A8, RNASEL, PTGES, FIRRM, SKAP2, AOX1, CLMN, OTULINL,
TRIM31, PLA2G10, TMEM144, CRISPLD2, SELL, BDKRB2, NAV2, HDAC7, EPB41L1, CYP26B1, PDE4DIP, ALDH1A3, TPMT, VGF, CCNO, DEGS1, TFPI2, TMPRSS4, PFKFB3, SCNN1A, FAM30A, PCDH12, SOX9, HOXA4, CSTA,
KLK6, NR5A2, KAT6B, CHML, LIMCH1, COPZ2, PRKCD, SLC22A4, RGS16, IGFBP3, GDPD5, ZNF227, IGHG1, TLE4, PHLDA1, SMAD3, SERPINA5, ID1, DAPK2, ADAM19, HTR1E, CDH5, KMT2A, ELF3, EPAS1,
AP4E1, SCLY, KRT13, FAM174B, TNFAIP2, HOXB2, TMPRSS2, SIK1, PBX1, ZNF710, BTG2, TGFBI, CACNA1D, HCAR3, HOXA1, IRF1, ZNF614, HOXA5, CASP9, CLCN5, MEIS2, PDE8B, IFT38, ZFP36L2, PTGS1

Decreased expression (100):
IL4R, LRRC49, USP36, CCDC88C, ADGRE5, SLC2A6, TPST2, ZFP30, HEY2, CYP1A1, PSKH1, RABL6, PLA2G15, C3orf52, SLC38A10, RAB32, CDKN1A, XK, CIAO3, LYPD3, BMP4, MAFB, SMTN, GNL1, ARHGEF26,
IRF2, PROCR, KCNS3, RHOB, FOSL1, TULP4, MISP, TRAF5, NEAT1, SMA4, STBD1, ADAM15, PTPRG, ZC3H12A, SMAD7, CD302, CISH, PMP22, ABCC6, KCNN4, IGSF3, GLB1L2, ASPSCR1, EGR3, TRPC4AP,
HSD17B11, DNAJC22, DYRK3, CENPT, ZNF280D, RPH3AL, FZD4, BCL11B, AMIGO2, SPIDR, RECQL4, PPP1R3C, CABYR, STARD5, USP6, SMG1, UAP1L1, PMEPA1, PKIA, MDM4, SLC27A6, NMU, PAQR4, GPRC5C, DDX54,
S100A4, ARL4A, KLF11, BRINP3, ADM, EVL, SLC41A3, TM7SF3, ARID5B, PCNX4, SYCP2, MAST3, ST6GALNAC2, LRP3, CEBPA, GPATCH3, SPHK1, PGP, ULBP2, POMT1, NPY5R, CAMTA2, MYBL1, AGPAT3, SYT17

Gene set: tretinoin-991
